Anastrozole_SW 900
Homo sapiens, Harmonizome dataset Tahoe Therapeutics Tahoe 100M Perturbation Atlas

Anastrozole perturbation in SW 900 cell line (Tahoe Therapeutics)

Set type: drug perturbation
Association: gene-drug perturbation associations by differential expression of gene following drug perturbation
Measurement: gene expression by RNA-seq

Increased expression (100):
ASPH, MYH9, EXT1, DCBLD2, ATP2B1, SMAD3, HIVEP2, CRIM1, HMGA2, PPP1R15A, HIPK2, FAT1, GALNT2, NR3C1, PLOD2, LTBP1, DST, RASAL2, FNDC3B, SVIL, SHB, YWHAZ, ERRFI1, CDH11, NTN4,
SEPTIN9, EREG, NFE2L1, PLEC, LAMC1, ABL2, TMEM156, TPM3, HSPA8, GPATCH2L, TBC1D8, ITGA2, VCL, MAP1B, ZC3H12C, IL6ST, SPTBN1, DOCK5, MACF1, PITPNC1, TRIO, FLNA, AHR, CLIP2, PDLIM5,
ZSWIM6, LYST, PALLD, VEGFC, HSP90AB1, ANKRD28, FNDC3A, PPFIBP1, HNRNPA2B1, AHNAK, MAP4K4, AGPAT4, AKAP12, NRIP1, MLPH, ELL2, SRRM2, KTN1, KCNMA1, ATXN1, ITGA1, WWTR1, HYOU1, SMYD3, RNF213,
ABCA1, EIF4G1, ZEB2, SGMS2, SEMA3C, UBR4, NPAS2, NUMA1, LIMCH1, RPL3, NRP1, ATP2B4, ANXA5, PHLDA1, ANO6, CDC42BPA, LOXL2, SOX9, PRKAR1A, MSN, SH3KBP1, APLP2, RUNX1, SAMD4A, SYNJ2

Decreased expression (100):
- GAPDH (glyceraldehyde-3-phosphate dehydrogenase)
- PTMA (prothymosin alpha)
- CYP1B1 (cytochrome P450 family 1 subfamily B member 1)
- TMSB10 (thymosin beta 10)
- HLA-B (major histocompatibility complex, class I, B)
- NDRG1 (N-myc downstream regulated 1)
- TPT1 (tumor protein, translationally-controlled 1)
- FTL (ferritin light chain)
- VIM (vimentin)
- P4HB (prolyl 4-hydroxylase subunit beta)
- RPS6 (ribosomal protein S6)
- IFI27 (interferon alpha inducible protein 27)
- S100A6 (S100 calcium binding protein A6)
- RPL35A (ribosomal protein L35a)
- MT2A (metallothionein 2A)
- RPS24 (ribosomal protein S24)
- RPL31 (ribosomal protein L31)
- RPLP1 (ribosomal protein lateral stalk subunit P1)
- PTGS2 (prostaglandin-endoperoxide synthase 2)
- NRG1 (neuregulin 1)
- HSPA5 (heat shock protein family A (Hsp70) member 5)
- RPS25 (ribosomal protein S25)
- ZFP36L1 (ZFP36 like 1 zinc finger CCCH-type)
- SQSTM1 (sequestosome 1)
- RBPJ (recombination signal binding protein for immunoglobulin kappa J region)
- IER3 (immediate early response 3)
- RPL9 (ribosomal protein L9)
- RPS29 (ribosomal protein S29)
- FTH1 (ferritin heavy chain 1)
- POLR2A (RNA polymerase II subunit A)
- RPS23 (ribosomal protein S23)
- ACTG1 (actin gamma 1)
- SCD (stearoyl-CoA desaturase)
- RPS19 (ribosomal protein S19)
- RPS11 (ribosomal protein S11)
- RPL37A (ribosomal protein L37a)
- GNAS (GNAS complex locus)
- CANX (calnexin)
- RPS21 (ribosomal protein S21)
- TMEM165 (transmembrane protein 165)
- RPS16 (ribosomal protein S16)
- LOC102724023 (glutamine amidotransferase class 1 domain containing 3B)
- RPS8 (ribosomal protein S8)
- RPL37 (ribosomal protein L37)
- ENO2 (enolase 2)
- RPL34 (ribosomal protein L34)
- S100A9 (S100 calcium binding protein A9)
- SOX4 (SRY-box transcription factor 4)
- RPL19 (ribosomal protein L19)
- RPL38 (ribosomal protein L38)
- EGR1 (early growth response 1)
- GOLGA4 (golgin A4)
- KPNB1 (karyopherin subunit beta 1)
- RPLP2 (ribosomal protein lateral stalk subunit P2)
- RPL26 (ribosomal protein L26)
- UQCRB (ubiquinol-cytochrome c reductase binding protein)
- RPL28 (ribosomal protein L28)
- HSP90B1 (heat shock protein 90 beta family member 1)
- RPL11 (ribosomal protein L11)
- HLA-A (major histocompatibility complex, class I, A)
- CHCHD2 (coiled-coil-helix-coiled-coil-helix domain containing 2)
- NUCKS1 (nuclear casein kinase and cyclin dependent kinase substrate 1)
- HNRNPH1 (heterogeneous nuclear ribonucleoprotein H1)
- RPS3 (ribosomal protein S3)
- HMGA1 (high mobility group AT-hook 1)
- RAB7A (RAB7A, member RAS oncogene family)
- WSB1 (WD repeat and SOCS box containing 1)
- HILPDA (hypoxia inducible lipid droplet associated)
- RPL12 (ribosomal protein L12)
- RPS27A (ribosomal protein S27a)
- PGK1 (phosphoglycerate kinase 1)
- RPS27 (ribosomal protein S27)
- SERPINE2 (serpin family E member 2)
- B2M (beta-2-microglobulin)
- CTSD (cathepsin D)
- RPL23 (ribosomal protein L23)
- ARID4B (AT-rich interaction domain 4B)
- MTDH (metadherin)
- SLC25A37 (solute carrier family 25 member 37)
- RPL30 (ribosomal protein L30)
- P4HA1 (prolyl 4-hydroxylase subunit alpha 1)
- ERO1A (endoplasmic reticulum oxidoreductase 1 alpha)
- PDE4D (phosphodiesterase 4D)
- RPLP0 (ribosomal protein lateral stalk subunit P0)
- RPL8 (ribosomal protein L8)
- TMEM263 (transmembrane protein 263)
- GNPDA1 (glucosamine-6-phosphate deaminase 1)
- SERF2 (small EDRK-rich factor 2)
- RPS13 (ribosomal protein S13)
- UBE2K (ubiquitin conjugating enzyme E2 K)
- RPS12 (ribosomal protein S12)
- PIM3 (Pim-3 proto-oncogene, serine/threonine kinase)
- IRF2BP2 (interferon regulatory factor 2 binding protein 2)
- KRT81 (keratin 81)
- CD63 (CD63 molecule)
- RPS5 (ribosomal protein S5)
- RPS14 (ribosomal protein S14)
- EIF5B (eukaryotic translation initiation factor 5B)
- WDR45B (WD repeat domain 45B)
- TOMM20 (translocase of outer mitochondrial membrane 20)
